Organism: Homo sapiens
Source: Enrichr library LINCS L1000 Chem Pert
Set type: genes differentially expressed after treatment with a drug or compound
Resource: https://clue.io/

Up-regulated or higher (85):
AASS, ABCD3, ADAM11, ADAMTS7, AIF1, ALDH6A1, ANKRD10, APOE, APOO, ARIH1, ASS1, ATP11A, ATP5F1D, BABAM2, BCL6, C11orf71, C2orf72, C6orf62, CA4, CALU, CALY, CAPN10, CARMIL1, CCDC59, CD44,
CDK6, CEP104, CHD8, CISD1, COA1, CYLD, CYP3A7, DBI, DCAF11, DEFB1, EIF1AX, ELAC2, FAM234B, FDFT1, GRM5, HDAC6, HOMER2, IFNGR1, INTS9, IVNS1ABP, JPT2, KIRREL1, LHCGR, LHPP, LIMCH1,
MOG, NABP1, NCR1, NEDD4L, NOTCH1, NPHP4, NRF1, NUSAP1, OPLAH, P2RY13, PAN2, PKP3, PODNL1, POLR2I, PPP2R5B, PPP2R5C, PRCP, PWP1, RAB3GAP2, RAD50, SFI1, SIGLEC8, SLC30A3, SMYD3, SNTB2,
SPACA9, SPICE1, TAF1A, TCP10L3, TNPO2, TSKU, UBQLN2, UTP14A, VWA7, XPNPEP1

Down-regulated or lower (52):
- ZNF586 (zinc finger protein 586)
- KIAA0509
- ZNF821 (zinc finger protein 821)
- RFC2 (replication factor C subunit 2)
- DHRS2 (dehydrogenase/reductase 2)
- IL22RA1 (interleukin 22 receptor subunit alpha 1)
- JADE2 (jade family PHD finger 2)
- AURKA (aurora kinase A)
- CCDC91 (coiled-coil domain containing 91)
- CENPC (centromere protein C)
- MELK (maternal embryonic leucine zipper kinase)
- DNAJB5 (DnaJ heat shock protein family (Hsp40) member B5)
- GAR1 (GAR1 ribonucleoprotein)
- APRT (adenine phosphoribosyltransferase)
- EML3 (EMAP like 3)
- OAZ2 (ornithine decarboxylase antizyme 2)
- CLEC16A (C-type lectin domain containing 16A)
- CYP2E1 (cytochrome P450 family 2 subfamily E member 1)
- FAM120A (family with sequence similarity 120 member A)
- FGF2 (fibroblast growth factor 2)
- CNOT8 (CCR4-NOT transcription complex subunit 8)
- ABCG1 (ATP binding cassette subfamily G member 1)
- EXTL1 (exostosin like glycosyltransferase 1)
- CORO1A (coronin 1A)
- FLNA (filamin A)
- LIMK2 (LIM domain kinase 2)
- CNOT3 (CCR4-NOT transcription complex subunit 3)
- GJB3 (gap junction protein beta 3)
- AOX1 (aldehyde oxidase 1)
- ACOT7 (acyl-CoA thioesterase 7)
- IGHM (immunoglobulin heavy constant mu)
- LPGAT1 (lysophosphatidylglycerol acyltransferase 1)
- IDH2 (isocitrate dehydrogenase (NADP(+)) 2)
- TMEM109 (transmembrane protein 109)
- CFAP410 (cilia and flagella associated protein 410)
- KXD1 (KxDL motif containing 1)
- BCAT1 (branched chain amino acid transaminase 1)
- IFI44L (interferon induced protein 44 like)
- CASP3 (caspase 3)
- FLT1 (fms related receptor tyrosine kinase 1)
- DOCK6 (dedicator of cytokinesis 6)
- CD3G (CD3 gamma subunit of T-cell receptor complex)
- MNAT1 (MNAT1 component of CDK activating kinase)
- RNMT (RNA guanine-7 methyltransferase)
- BNC2 (basonuclin zinc finger protein 2)
- HSPH1 (heat shock protein family H (Hsp110) member 1)
- ZNF83 (zinc finger protein 83)
- DPY19L2P2 (DPY19L2 pseudogene 2)
- HFE (homeostatic iron regulator)
- DNPH1 (2'-deoxynucleoside 5'-phosphate N-hydrolase 1)
- ACAA1 (acetyl-CoA acyltransferase 1)
- TERF2IP (TERF2 interacting protein)

Gene set: CPC017 HEPG2 6H-digitoxin-10.0
